Organism: Homo sapiens
Source: Harmonizome dataset LINCS L1000 CMAP CRISPR Knockout Consensus Signatures
Set type: gene perturbation
Association: gene-gene associations by differential expression of gene A following perturbation of gene B
Measurement: gene expression by L1000 assay

Increased expression (249):
ANPEP, RPS4Y1, FGFR3, HTRA1, VCAM1, NT5E, SCRG1, EPS8, FST, DDAH1, FABP1, ASRGL1, SAMSN1, RAMP1, RNASE1, ADIRF, SLC3A1, DCXR, DOK5, TPSAB1, OLFM4, GFAP, SNX7, MFAP3L, AOC1,
CLCA1, BGN, NECTIN3, HMGB3, TYMS, HS2ST1, EVI2A, PRDX4, SUMO3, PLPPR1, HMGB2, PTK2, LYPLA1, TSPAN7, ZBTB18, COPS7A, IGFBP1, IPO5, GALNT1, MPC2, DOCK4, CDC20, FCGBP, INSIG1, CDCA4,
DCK, ABCC4, MCM6, PNMA2, PFN2, THAP12, FRZB, SPINK1, TMT1A, RBBP8, PID1, SPOCK1, ACSL4, PSMD10, UGT2B17, MAMLD1, GAS6, ZNF124, NPRL2, H2AX, ZG16, PLK1, DPM3, PTK2B, BAD,
ZNF395, TIMM22, RAB40B, POLE2, RPS5, HSPA13, ENPP4, TMEM38B, PUF60, COMMD8, THBS1, CX3CR1, FASN, LTBP1, UGT2A3, TXNIP, AHR, EIF1AY, SATB2, CYBA, APOBEC3G, CRYL1, SLC26A3, PADI2, SELENOF,
CHN2, PPP1R3C, PENK, IPO13, CPA3, THY1, PBLD, CDT1, IDH2, ACSM3, CHD1L, HOXD1, NPM3, SERPIND1, CBX3, ARHGAP22, LGALS3, ICAM2, APOC2, AKR1C3, SLC14A1, PCNA, RAPSN, ACAT1, FCGR2B,
HSD17B2, JCHAIN, SLC15A2, NXT2, FERMT1, ITIH2, SDC1, CIT, MCM4, ZNF226, MCM5, LEFTY1, GRB7, IL7, NRGN, CYRIB, DHFR, GCAT, ARSL, ARG1, PLAAT4, IL17RB, TSPAN4, CCNA1, MAD2L1,
MYBL1, RPA3, AHSG, SORL1, CDK1, FAM149A, LPAR1, H1-2, ITM2C, VDAC3, LBR, LTF, SMYD3, BMI1, SPINK4, SKP2, HADHA, CTSH, ZNF329, ZWINT, SLC6A1, VRK1, PMP2, CDKN3, MCUB,
ECI2, CDC45, TIPRL, LY86, LRRC40, PPA2, SLC37A4, UBE2C, EVI5, NIPSNAP2, RLIG1, PSPH, MCM2, DPYSL2, TMX1, PCK1, GNG10, KRT20, ALDH4A1, LSM2, S100A6, SDHAF3, NUSAP1, SAC3D1, FOXM1,
SYNDIG1, MUC2, RNF128, SELENOW, CPOX, HSD17B8, PAK1IP1, GPR88, F2RL1, DEPTOR, TARDBP, CCDC85B, KRT19, EREG, TEX30, LEPR, TFF3, BOP1, DEFA5, TCEA1, AGPAT5, GPX1, NCAN, RAB33A, MDFIC,
NINJ2, PSRC1, AMBP, PCYT2, ANXA4, AP3S1, SH3BGRL, TMEM106C, UGT8, TMEM158, KCNJ15, SLC30A1, SLC39A4, GALNT10, TSPAN8, LGR5, DIRAS3, SPA17, SLCO4C1, MGAT2, EAF2, SSX2IP, CD9, FAR2

Decreased expression (249):
SSBP2, HSPA1A, FABP4, KYNU, GAPDH, ABLIM1, AQP3, XIC, IFI27, MAP7, COG7, CEACAM6, IL32, TM4SF1, CEACAM5, SFRP1, BST2, ATF3, AKR1B10, IKBKE, SLPI, ATP6V1D, IRS2, LGALS3BP, SERPINB4,
RBMS1, CHGB, SPRR3, TNFSF10, MVP, DUSP5, GCH1, TCIM, SPRR2B, SETD5, TENT5A, BEX3, GPRC5A, CD55, GNAS, TMPRSS11E, VCL, VLDLR, ANXA3, MCL1, CDKN1A, PDZK1IP1, MX1, CDIPT, PBX3,
MGLL, ADM, DNAJA1, CRABP2, HOMER1, NFKBIA, CUX1, KLF6, SLC7A7, PDHX, PALLD, KRT18, TRIM16, ZKSCAN1, PXDN, KLF4, PGD, HMOX1, ZFAND5, HSPB8, DNAJC12, ADGRE5, ZBTB35, SERPINB3, TGM2,
ZYX, RAB11FIP1, KRT17, S100A7, NFATC3, ISG20, EMC3, SPRR1B, DEFB4A, SPRR1A, MREG, CRISP3, RRAGA, ECM1, PPP1R15A, ZMYND8, AUTS2, DNAJA3, SERINC1, JMJD6, FOSL1, HOXC6, ZNF185, CYP4B1, ABHD4,
OAS1, RRAGD, NELL2, ZMAT3, TMEM45A, AZGP1, CXCL8, MCOLN1, FILIP1L, SLC12A2, CRCT1, CES1, GBP2, TSC22D1, NEU1, SLC2A3, RET, UPF3B, FGFR1, SCEL, KRT16, HECA, WARS1, TNFAIP3, GALNT7,
TSC22D2, BEX4, CA11, CTSC, PPL, ATP6V1G1, DLST, SERPINB5, DSG3, TAP1, SLC6A14, NUDT9, PRSS23, LY6D, GUSBP3, GOLGB1, ALDH3A1, MAGEA3, RAD23B, NT5C2, ELL2, COG5, FMO2, EHD3, PEG10,
CRK, EPHA2, CD36, FIS1, UBXN7, SASH1, RIGI, SVEP1, ATP6AP1, RNF10, RBM34, S100A8, AKAP12, FBLN5, SERPING1, HSPH1, SMARCC2, MARCO, FHL2, TRIP10, IFIT3, TIMP1, CXCL13, DNAJB2, COL15A1,
ZDHHC11, HSP90AB1, OXTR, CARHSP1, ROBO1, MAPKAPK2, NIBAN1, PSCA, PRSS8, CITED2, CIDEC, PI3, TFF1, OAS3, CLIC3, BSPRY, COL1A1, HSPA5, LPP, RHCG, QPCT, FBP1, IFI44L, KRT6A, FLRT3,
IFIH1, BAG3, RABEP2, CSAD, CD40, BAZ2B, BAG1, GPR87, S100A9, LAMA2, PMAIP1, GULP1, P4HA2, RHOBTB3, ACTC1, FZD2, POLDIP2, TNIP1, LRP4, PLPP2, HIRA, NAGK, RASA4, KLK13, CTSA,
DUSP4, LRRFIP1, SFRP4, NR2F2, IVL, MAGEA4, C1orf56, ATP6V0C, LYPD3, NCOA3, FOSB, EEF1A2, CORO1C, ALDH1A1, UBE2H, SOX11, CLIP1, DNAJC7, SLC39A6, DOCK9, CFDP1, PAN2, GAL, RAB25

Gene set: PTPRC
protein tyrosine phosphatase, receptor type, C. The protein encoded by this gene is a member of the protein tyrosine phosphatase (PTP) family. PTPs are known to be signaling molecules that regulate a variety of cellular processes including cell growth, differentiation, mitosis, and oncogenic transformation. This PTP contains an extracellular domain, a single transmembrane segment and two tandem intracytoplasmic catalytic domains, and thus is classified as a receptor type PTP. This PTP has been shown to be an essential regulator of T- and B-cell antigen receptor signaling. It functions through either direct interaction with components of the antigen receptor complexes, or by activating various Src family kinases required for the antigen receptor signaling. This PTP also suppresses JAK kinases, and thus functions as a regulator of cytokine receptor signaling. Alternatively spliced transcripts variants of this gene, which encode distinct isoforms, have been reported. [provided by RefSeq, Jun 2012] (NCBI Entrez Gene Database, 5788)
Link: https://ncbi.nlm.nih.gov/gene/5788
